TSHR
Homo sapiens, Harmonizome dataset LINCS L1000 CMAP CRISPR Knockout Consensus Signatures

thyroid stimulating hormone receptor. The protein encoded by this gene is a membrane protein and a major controller of thyroid cell metabolism. The encoded protein is a receptor for thyrothropin and thyrostimulin, and its activity is mediated by adenylate cyclase. Defects in this gene are a cause of several types of hyperthyroidism. Three transcript variants encoding different isoforms have been found for this gene. [provided by RefSeq, Dec 2008] (NCBI Entrez Gene Database, 7253)

Link: https://ncbi.nlm.nih.gov/gene/7253
Set type: gene perturbation
Association: gene-gene associations by differential expression of gene A following perturbation of gene B
Measurement: gene expression by L1000 assay

Increased expression (249):
PHACTR2, HACD3, NIBAN1, CHI3L1, GATM, SLC38A1, DPYD, SLC25A13, HMGCS2, NUSAP1, SCARB2, SLC16A1, PCLAF, MAGEA3, FZD6, EML4, PDE8A, LRIG1, IL6ST, ATAD2, NBPF10, NNT, KIF14, LMAN1, ABHD3,
ALOX5, ALB, KCTD9, HPGD, SENP6, OSMR, PLOD2, DOCK9, HSD17B6, EXOC5, TYMS, F13A1, POSTN, GGH, GOLM1, CEP55, REV3L, GOLGA8A, ANKRD12, LGALS13, XIC, MET, GFPT1, MPZL2, CLPX,
RTN4, FNDC3B, IPO5, POU2AF1, SMC2, S100A8, HSD17B2, GBA1LP, RDX, ABCD3, KIF5B, PRC1, CHD9, SLC25A24, DEFA4, DHRS2, IDE, CDS1, HSPA4L, FRS2, KTN1, NCK1, SYNM, DNAJA3, MS4A3,
DCPH1, F5, SDC2, DLG1, PANK3, ELANE, S100A12, NEDD4, ABCC3, AZF1, NFE2L2, TWSG1, DMD, ATP13A3, MAPK6, COL4A5, RAD23B, TMED5, CEP170, GPR37, CDC50A, LRP12, AFG2B, SPTAN1, BTBD3,
SGPP1, AGL, EDRF1, FGFR3, NECTIN3, TNFAIP8, CAB39, HIPK3, SEC63, CD55, CA2, C4BPB, EFR3A, TM4SF4, SUB1, MAN2A1, SLC19A2, CCP110, ANO1, ARHGEF12, ACAA1, KIF20A, IFT57, ALDH1A1, CD164,
FMO5, RBPMS, CCNA2, RIDA, CREB1, SYNJ2, MARCHF7, DUOX2, KAT2B, CCNE2, CASD1, ANPEP, ANXA10, PCSK6, DEPDC1, SNX13, ARG1, CCL14, DGKD, ORM1, PLBD1, CNOT7, TVP23B, ZBTB18, RUFY3,
COMT, AGPAT5, CYP2C8, ANKRD10, GNAQ, PTER, NEAT1, LRRFIP1, MAGEA12, UAP1, IGFBP1, ADGRL2, KPNA4, PEG10, GABRE, HHEX, SCAMP1, ANP32E, CEACAM8, CEP350, NRAS, ANXA3, GTF2I, ARFGEF2, CXCL9,
TCERG1, PIAS1, PTP4A1, PAWR, EFEMP1, RAB23, SCP2, APOH, FGG, TPD52L1, EIF4G1, CAPN7, ALDH3A2, COL15A1, SLC39A14, PAXIP1, RC3H2, NDC80, CERS2, ZWILCH, FMO3, PPL, DNMBP, ZNF281, ZWINT,
GLS, HNMT, HACD1, NIT1, SRPK2, MED21, H2AX, CPD, SERPINA4, KLHL23, SMC3, FDX1, UPF3A, BLTP3B, SNX7, STAG1, NOTCH2, GNAS, EPHA3, DMXL2, SLCO1B3, TMOD3, INHBE, DRAM1, CSPP1,
ITGA6, MSANTD2, AHSG, SMCHD1, CCL2, SOCS5, RTF1, DNA2, MTMR2, SRSF1, ADAM9, AQR, MTRR, DCUN1D4, ANXA4, ELL2, RPS6KA3, GAREM1, PTPN12, PSD3, CYP2E1, SH3BGRL, ATP11B, PKP2

Decreased expression (249):
KRT19, SPON1, NPIPB3, RPS4Y1, STK10, ADIRF, GJA1, COG7, SPINT2, IFI27, SERPINB6, EIF5A, TSPAN13, SNCA, IFITM1, NEBL, SERPINF1, ASS1, AEBP1, CRYAB, LMCD1, HOPX, LXN, GPM6B, IFI6,
TFF1, MLPH, CASP2, UBE2L6, TBX2, TRIB2, CXCL14, PSMB9, LAMP5, SNHG32, MDK, CHST15, ASRGL1, CAMK2N1, PRUNE2, SLC44A4, IRF7, SFRP4, AMZ2, GPX1, TUBA1A, COLEC12, UCHL1, C14orf132, NEFH,
BAMBI, GRB7, TUBB2A, LSP1, CHRDL1, ICAM2, EIF2S3, CYBA, ACP5, NXN, THBS2, GPR137B, MUC2, NCALD, EPCAM, ACTA2, FEZ1, UTP14A, SAT1, RAB11FIP1, ID4, CSTA, PIP, KRT14, RPP40,
ARMCX6, QDPR, PSME1, LAT2, CASP1, LAPTM5, CDH1, ID3, RFNG, PRR5, MID1, NR0B1, HEY1, ADAMTS1, ANOS1, PITPNC1, FXYD3, PLA2G2A, PSAP, RARRES1, MX1, MSMB, KRT5, INSM1, MEN1,
MAGEH1, NTS, GPX3, MXRA7, HILPDA, CTSK, RCAN1, CD93, DNAJC12, KLF6, TRMT2B, ARHGEF10, MMP10, BPHL, SST, LAGE3, RPA2, LGALS3, LPCAT1, IMPDH2, SEMA5A, MCAM, CCK, GMDS, PTPRN2,
MAP4K4, ERAP2, INHBA, THY1, KAZN, CCDC85B, TADA2A, DNAJB1, CD36, GYPC, SCGB2A1, SPOCK2, CALHM2, OLFML3, RABAC1, AKAP12, PYCARD, UQCRC2, NDRG4, SMARCD2, HCLS1, SSR3, EDNRA, CUTA, MPHOSPH8,
NOTCH1, CNDP2, LBH, ZNF544, ACOT9, NPTX2, RAB25, GSTA4, HTRA1, CLDN7, CLDN5, NVL, GNPTAB, NDRG1, VWA5A, TUBB2B, SPARCL1, TCIM, THBS1, DMBT1, ARMCX2, BCL11A, LDB2, PCSK1N, SUGCT,
OSTF1, ALDH5A1, PCSK1, ZNF652, AQP1, GALNT14, FABP5, RNF125, AHCY, COG2, NELFE, MFNG, JAG2, GSTP1, HSP90B2P, TNFSF10, SIRAL2, CRABP1, ALDH7A1, ZNF721, DLST, EEF1A2, MFAP2, DNTT, SCNN1A,
CIAPIN1, IGBP1, SPON2, PLLP, SPINK4, PAPSS2, ADRA2A, POP5, ATIC, DCTPP1, LPAR6, IRF8, RHOC, HLA-B, RSAD2, C1QTNF3, ANGPTL2, AP3M2, KLHL24, MX2, UROS, EIF3F, ANXA6, SPARC, TIMP4,
NANS, LYRM4, SGCG, ABHD11, NEDD9, DDX42, FASTKD5, SPRED2, RNF144A, CD86, RTCB, VCAN, RAP1GAP2, AOC1, MAST4, LRP3, CYB5A, LHFPL6, PFKFB3, FASN, SKIC8, GTF2H3, LRRN3, TASL
